Screen: Increased/decreased drug resistance in A-549, JQ1 1 µM (part 1 of 4)
Species: Homo sapiens
Database: BioGRID ORCS
Description: Authors screened for genes whose loss conferred resistance (positive beta score) or sensitivity (negative beta score) to JQ1
Cells: A-549 (Non-Small Cell Lung Adenocarcinoma Cell Line)
Setup: Drug Exposure, 14 Days, JQ1 1 µM
Phenotype: response to chemicals
Library: GECKO v2 (CRISPRn, knockout, Cas9)
Format: Pool, positive and negative selection
Genes scored: 14543
Analysis: MAGeCK-MLE
Hit criterion: Score.2 (FDR) < 0.05
Study: Gobbi G (2019), PMID 31406246

Hits (14493):
PRR5-ARHGAP8, TBC1D3H, PLN, MIR548I3, AKAP3, ZBTB24, MIR486-2, EIF3J, NKX6-3, BIVM-ERCC5, DXO, ANKRD20A3P, PRY2, VCP, HMGB4, SELP, IARS2, SCO2, FAM76B, KRTAP2-2, CHST6, PRR32, ADAT3, LRRC24, ZNF407,
GLI2, MASTL, PCDHA11, MOGAT2, TRAPPC11, SLC29A3, VCY1B, MAP2, ZNG1E, DNAJB8, ANKRD54, TTLL9, LHX1, FAM53A, NCF4, DOLK, ELP1, SMARCA5, PEG10, ANKRD7, SCN1B, MRPL53, PAFAH1B1, HES2, MT3,
MIR548A1, CBARP, ADAMTSL3, COXFA4L2, SAMSN1, SPRR2E, MMP2, HSFX2, TRNT1, MICOS10, RBMY1J, BNIP5, RPS4Y2, AGPS, SPATA31A7, INMT, NAPB, DDX1, FBXL15, HLA-DQB1, TPBG, AMY1B, POLE2, PI3, SLIT2,
GARIN1A, MED14, ADM5, MIR661, DYRK1A, CLIP3, CHPT1, KIAA1217, HTR1B, CAPN3, WTAP, FTMT, ZNF160, MIR1206, ALG9, EDRF1, C1QTNF7, CAPSL, COG8, ETV1, FOXD2, SEC24A, RAB11FIP3, MEPCE, CFAP53,
TNS1, VSIG10, YME1L1, TMA16, ATP10A, NIT2, MANBA, SH3TC1, KRTAP9-2, CLN6, NAA25, MANF, LRRC59, BLTP2, LRSAM1, ACTG1, CYB5R4, RAB6B, ATP8A1, PCYT2, DUSP1, GRIA1, NREP, AVPR2, ADCY3,
TTC19, P3H1, ZNF174, TRIM60, PIERCE2, NEFM, FNTA, NCLN, PRPF40B, NR1D1, EIF4EBP1, STX2, TBR1, SKA2, JPT1, IL27RA, SEPTIN14, DDX6, ACOX3, RHOU, WDR74, LUC7L3, TAF11, SCN8A, SELPLG,
YWHAH, LRRC25, ANXA8L1, RPS6KA1, PSG1, AP3B2, ITGA1, DEFB107B, CSNK2B, TAS2R40, SOX21, GCC1, TROAP, SLC4A3, ITPKB, TIMM50, GPT2, SIGLEC11, TLR3, SNCG, HDHD3, MAPKAP1, FADS2, SYNGR2, CASKIN2,
ART1, DYRK3, WASL, GNG13, ANK1, SLC8B1, SMC5, MIR3153, TCP10L2, HGSNAT, TRIM58, EIF2D, ENDOV, ULK2, SBNO1, PTPN11, CABLES1, IMPDH2, ZNF800, PAX9, SLC4A2, PPFIBP1, SPANXA2, OSCAR, XRCC2,
CASC3, ACAA2, CLRN2, NFIL3, UBIAD1, ABCC2, CTSH, PDCD4, LTA4H, SLC5A8, hsa-mir-3118-5, ZNF808, ELOA3DP, PCDHGA8, AKAP5, SPRY2, LINGO4, ALYREF, LHB, DLGAP2, TRERF1, PRSS53, GPX1, SOD1, ASXL1,
MIR5092, PGAM1, USP17L5, ADAM8, ACKR4, TWIST1, MIR6074, SLC39A2, KMT2A, REG3G, TMEM9B, EFNA3, SPATA31D4, PLCG2, PSMD11, MROH7, AXDND1, NEDD4, PRSS42P, ATP5F1E, CRYGC, CHST13, ZNF580, MIR5706, PPP2R1A,
PRPS1L1, MGAT4B, AQR, SET, PEX6, ABCD1, CCDC112, LPIN3, PRRG4, CMYA5, UROD, UPF3A, PDIA5, MYH2, KRTAP29-1, MIR3198-2, RIN2, HSD17B7, MIR550A2, VEZT, KLF8, LRRC34, UBE2D2, ASB13, LCN2,
RHOT2, MTHFSD, KLRC3, GDI1, PLCL1, PIK3CB, PLP2, DUSP3, MIR6813, MYO10, DLG1, OR5P2, ABHD14B, CDK11A, POLR3E, EHD2, PDCD1LG2, RTRAF, EPHA1, CLDN22, EPHA4, DDIT3, GLO1, OR4F6, DGLUCY,
WIZ, SLC25A53, WDR45, KNOP1, PIAS4, MED22, SLC4A10, PCDHGA6, OR51B6, IFT43, CAPG, SRCAP-AS1, SARNP, BLMH, CDH26, TCAF1, CRACR2A, GID8, SCG2, MSANTD3, MIR3620, BASP1, TRIM6-TRIM34, PSMD3, DHX9,
NEUROD6, OR4D5, POMGNT2, PCED1B, POU4F1, DEFA4, GDPD5, RUSC1, AP4E1, SPPL2B, TM7SF3, DRICH1, SPP2, MIR6502, UGT8, MIR1297, OMP, ZCCHC2, ENPP6, IBTK, PCDHA10, SH3RF2, APOBEC4, ENTREP2, SMIM9,
ERLIN2, FRMPD1, H3C8, CALN1, VCX3A, BNIP3L, CUL4A, FAM13A, HTT, CHAD, SLC25A11, PLAAT3, KCNS3, NEURL1, SREBF2, MATR3, TATDN2, MIR378A, ZNF253, MYD88, ADAM28, USP25, STK33, MIR4322, PRKD3,
TBC1D31, PKLR, SAE1, CFAP91, PPP3R1, PRRC2B, SAMD9, ISX, GAS1, SRBD1, ERI2, SOCS1, DSC3, SPTBN4, GJA10, ODF2L, IKBKG, ZNF346, DSEL, PPIF, GSN, TCEAL3, MSANTD2, GATAD2A, IL13RA2,
HSF4, COLEC12, CRIPTO, DDX51, FCGR3B, GRIN3A, SNX24, MTA3, TRIM35, MIR103B1, LUC7L2, HS3ST3A1, LPAR4, FLT3LG, CADM1, VPS16, MIR552, TBC1D25, PIK3CA, SV2A, TPM2, CXCR1, ZEB2, MIR8084, KLK3,
LRRK2, CLN3, MCRIP2, MRPL35, CNTRL, HUS1, KRTAP4-3, SHISA4, SEPTIN4, PTCHD4, LAMA2, SERPINH1, OR4C45, SLITRK6, HEXIM2, DEPP1, FERD3L, DNAJC17, PKMYT1, AZI2, ECHDC3, KLK6, FOXA1, NDRG2, TLCD5,
CNDP1, LCN1, SFRP4, GPR85, H2BC21, GDAP2, SNRNP48, LINGO1, C2orf66, RASSF8, BLK, ABHD10, OR52W1, PSMA8, RBM27, NUSAP1, CDC6, RIT2, KRTAP4-2, TSR1, CACNG8, SORBS2, WDR83OS, SURF6, CTNNBIP1,
CLUL1, UBE3A, BAZ2B, HRG, CACNA2D4, PNMA8A, GRHL2, MPC1L, HAS3, DNAI1, ZCCHC10, PACRG, CCL1, HPGDS, RBM26, TOR4A, LOC158434, FXN, BMP6, IL17D, TINAG, FUBP1, HINT3, C9orf163, OSBPL8,
TECPR1, TCIM, ABCA7, MIR6848, TMEM100, MIR891A, CDY1B, AKAP8, FAR2, HIRIP3, H1-5, UBE3D, KATNB1, BCL10, SLC44A3, ZNF274, BAGE2, KIAA1586, KDM4A, KLF3, PDLIM7, COA1, CEP97, OR51Q1, HHEX,
ARRDC4, OTX1, IGSF5, PPP3CC, APOBEC3F, POU6F1, MT1B, TSACC, C11orf96, PEBP1, OR2A4, NBR1, MIR1228, ADM2, PPP1R21, PTPRR, STRBP, KCNJ1, RBM41, POM121L2, ATP5MGL, OR51G1, FOXL2NB, KDR, DCSTAMP,
SH2D1A, SLC12A2, RWDD4, PDCD2L, LRRC23, MEDAG, SGCB, PEAK1, SVOPL, NDST4, SCAMP5, CBLN2, EBF4, TMEM50A, DNAAF3, MIR564, ZNF443, TSPY8, SHC2, ACP4, NSRP1, TBC1D4, OR6C2, PDE4A, SLC36A1,
RARS1, GNG7, ARHGEF10, TPRA1, ZNF41, LZTR1, WNK3, LASP1, BACC1, MIP, CIMIP6, NFKBIZ, NDNF, MEMO1, NELFA, ARHGDIB, TLCD3A, CRACR2B, F10, LIPE, NR1H3, GANC, MEF2C, AMER3, SNU13,
MIR431, CLCF1, TRIM63, NUP43, SUPT20H, IFNA10, RPAP1, FBXL19, DEFA6, MIR342, C11orf97, MIR3197, DPYS, ORMDL1, SMPDL3A, SMARCA1, RIPK4, CDH20, KIF6, RELCH, ILF2, KDM2B, PTPN12, SFRP5, FREM3,
SOX12, MCTP1, PLB1, FASTKD5, LARGE2, GGN, SLC22A6, DDAH2, EML4, MIR1302-4, MYBL1, TGIF2-RAB5IF, TEFM, SC5D, TRIML1, NDC1, MIR204, TMEM143, MIR626, IL17B, UCKL1, MIR4538, TMEM14B, TRIM43, OR56A1,
TAF3, MIR6511B2, ATXN3L, TCF3, GSX2, CA9, RSPH3, OR2F2, PALLD, MAP3K5, PRELID2, BCL11A, SRP72, ZNF112, ZNF213, MIR346, TSTD2, GCHFR, SEL1L2, IGBP1, BPIFC, BANK1, MRPS5, UBE2J2, STAP2,
ADIPOR2, MIR4765, OR5T3, PAN3, LCE3A, CLDN19, SLC4A8, VTCN1, MEIS2, HCLS1, TMED5, SLC22A10, OLFML3, WDR47, CSTF1, ZNF562, CHMP1A, SPAG4, CINP, CD2AP, KCNJ5, CLNS1A, SAMD14, SPINT3, SNX16,
UBOX5, KLHL6, TP53INP2, RRP8, XTBD1, MIR4690, DGCR6L, UBE3B, MIR7106, MIR296, CYP51A1, AGPAT2, JPH2, USP10, PINK1, CCR9, IGLON5, DNAJB4, PRRG1, RNMT, JHY, REX1BD, SRD5A1, JPH1, ZNHIT2,
SRD5A3, BCCIP, ITM2C, CLK4, SPDEF, MIR7108, PTPN13, PILRB, ARHGEF12, ABHD13, SAPCD1, ZNF625, PPA2, DTNBP1, FOXI2, DNAJB14, OR56B1, SMIM43, FBLN5, UPB1, TMEM130, EMX1, EXOSC6, ALCAM, RNF141,
ADRA2A, LTBP2, RNF139, C8orf88, MIR4295, SYNPO, ZKSCAN1, EDN1, FAM50B, ARL4C, OR2V2, GGCT, MIR3156-2, CLCN4, CBY2, DNAJC27, HSPA2, PARP1, MINAR1, ZNF215, PRRT2, CAPN14, OSTM1, PCK2, SNRNP40,
ST6GALNAC6, SDCBP2, SRXN1, MARK1, MIR3156-1, LRRC28, RALGPS1, CLDN14, PRKCE, CHMP7, SPC25, GUCA2A, ZNF2, SLC2A9, DMAP1, GPR149, SPINK13, ILF3, CUTC, NIM1K, ACRBP, DCST2, MIR4662B, TPTE, KRTAP3-1,
UXT, AMBP, CFH, OR7A10, POU2AF1, MIR4766, MIR6821, GRM7, PCDHA13, DPEP1, NDUFA13, HERC1, PHYH, UBAP2, HSF2BP, SLC22A9, CDH15, KIAA0825, ENAM, CUEDC1, LLGL1, DLX2, CELF5, CEP104, ZNF567,
MASP1, BOLA1, DEFB133, HOXC8, CUL5, SCMH1, ZNF222, NPM2, HAL, LAT2, PCDHA4, TEX28, MOGS, OR4A47, CNTNAP3, MIR5705, POLR2C, KIF1A, HPR, NAV1, SRPRA, CRCT1, GDPGP1, SLC1A4, CIMIP2A,
KNSTRN, SYCP3, EGR2, ANO6, SORBS3, ENC1, USP32, ACBD7, SYNE2, RAD51D, TTC16, REN, IER2, VEPH1, SLC25A3, MDH1, MMP19, VWA5B2, EXOSC2, CEP350, RIMKLB, TMEM33, CTBS, MIR3621, SNX4,
PIM3, FBXL16, CYB561A3, CLDN12, AVPR1A, CHST11, BARX2, CCDC39, HEMK2, NOX3, HBD, OR9I1, BUD13, PAFAH2, CIMIP2B, PEX5L, MIR524, KRTAP19-7, SURF1, PTCD2, INSYN1, COX8C, NOP10, ARHGEF16, RFPL1,
B3GALT1, TTLL6, TMEM235, C11orf91, ITFG2, AK7, SMAD3, MAK, PLEKHA8, CHRNA2, ARMC3, ITGA8, CHDH, TIGD2, DYNC1LI1, FOXD3, XAGE2, CCDC7, EED, KDM6A, LGI4, WNT7B, TRIM2, CSF3, MIR548L,
CCP110, LTK, BMP1, ZNF648, KNCN, GDF9, USP11, CFAP58, TENM3, TRAPPC4, DMRTA2, BRINP1, MIR6742, DYNC2I1, DYRK2, TMEM270, SLC25A30, CISH, FAM81B, MIR6515, PLPPR1, RANBP3, ARIH2OS, OR51I2, GNA12,
MAP4K1, ZNF613, MIR3907, C21orf91, KLHDC8A, USP43, SCP2, ZNF737, KRTAP4-8, MRPL34, TC2N, RAB25, ARPP19, BCL2L10, PPP1R3F, TWIST2, IDH2, ZNF30, TUT1, MIR376B, DEFB121, CERS4, RNF133, CYP27B1, WDR5,
EDDM3B, MAB21L2, CRHR1, MIR548H4, IL24, TBC1D10B, SLC26A2, AOX1, ING3, AGT, FAU, MRPS18C, TNFRSF13C, CIROZ, CRMP1, DLG5, ITGAL, MIR329-2, UBXN2B, CACNG5, CPXM1, TMEM232, BRMS1, EIF3H, DSP,
LIME1, CLEC18B, TEX26, FAM53B, CKS1B, KCNF1, PPP4C, RNF144A, MB21D2, HMGN1, RNF111, PALD1, RPS6KA6, NSD3, ULK1, NIT1, CER1, ANKRD13D, FGF7, TRAPPC1, ERBB4, CCNDBP1, TNIP3, ZNF676, LRP1B,
MIR4649, SYT2, AASS, ZNF726, HDHD2, MIR3129, MCEMP1, CYFIP1, REXO2, PARP4, MIMS2, MIR579, KIR2DL3, CSMD2, PRKCH, CHRNA5, KRT1, TAS2R3, MIR615, KRT20, SLC27A4, PRR23A, CLTRN, PLAU, ULK4,
ZFY, SCYL2, VGF, MRPL48, PDZD7, DPRX, ZFTRAF1, KRT17, LTB4R2, TGM7, GJB7, TRIM9, KHDRBS3, NUCB2, APLP2, CELF4, ZNF410, UTRN, ZNF225, LCMT2, ZNF19, ZNF304, ZNF329, APOO, ASIC2,
CRYZL1, ZMIZ2, AP3M1, DUSP10, MIR5001, ABCC9, HSD17B6, ADGRF3, PTPRZ1, ADGRG1, MS4A8, MROH6, CTDP1, GAD2, CCDC106, KBTBD12, TSGA13, MOCS2, KCNN3, BLM, DLX1, HSD3B1, MYO18A, ADD3, TSTD3P,
OR1D5, HNRNPLL, SI, VLDLR, MTHFD2, MIR5699, MIR549A, FGF5, OXER1, PHF21B, RFPL4B, OR9A4, MIR5587, ALKBH2, ACSM5, MIR1323, ATRN, CCDC47, ASGR1, SRP68, NCMAP, TOR1AIP1, C2CD2L, OSBPL9, PIEZO1,
MIR181C, MTMR11, PDF, GPR137B, LSM14A, HIF1A, RIMS1, C4B, ZNF664-FAM101A, ZNF664, PATE3, HCRTR1, GSTM1, TRMT5, PER3, TCEAL7, PTPN3, MIR3148, RPS19BP1, NAGS, S100G, VAMP4, CECR2, GPR83, RPH3AL, SCRT2,
DMRTB1, DKK1, AHDC1, DNER, POLR3H, POMT2, FMO5, NPBWR1, CLPSL1, CPSF4, PALM2AKAP2, SLC25A51, HADH, JMJD1C, CRYGA, SPRR2F, SERPINA7, AMELY, MIR202, GNG11, SSX5, GLI4, MIR888, SLC39A6, NGEF,
NDUFA10, CENPV, NRROS, DAP, PHF21A, ZHX1, EEF1AKMT2, NPFF, ADAM12, MIR1303, KMT2B, ZBTB10, DEFB4A, PARP16, EXOSC10, OR11H4, OR52L1, DARS2, SGIP1, FAF2, ELOVL4, OASL, GFI1B, DNHD1, PARVG,
BCL7A, CRIPT, KBTBD7, KCNJ18, PRUNE1, STAT1, TRMT10C, ZNF792, SEC14L1, MIR153-1, C16orf46, CCNT1, XG, CGA, RCAN3, FZD2, TIMELESS, CCDC34, DICER1, LARP1, ALKAL2, UBR2, KIAA0319L, MMP15, MIR6785,
MIR6759, ZNF22, RARRES1, MRPL10, IGFLR1, ACR, MORN3, TBC1D30, TBL1X, WEE2, MIR297, IFT74, TSPAN16, GALNT8, IL13, ARHGAP6, TCAF2, PI4K2B, MCCC2, NEDD8, SLC19A1, CHGA, LYNX1, MIR127, ZC3H8,
FCRL1, MFAP4, BARHL2, TMEM126B, GTF3A, BLOC1S4, EME2, CTNND2, PLEKHG4, GALC, MICU3, KRTAP20-3, GJC2, TAC4, ATP6V1G3, PKNOX2, GAPDH, LINC01465, RBM22, ONECUT3, NEURL4, ATP8B4, BFSP1, USF1, CENPM,
VASH2, CACNB1, FOXP3, ING1, AACS, FSIP1, VPREB3, PSMF1, MIR4516, PROKR1, TASOR2, CARHSP1, OR7C2, AK3, VSX2, BRI3, DDOST, CERS3, UBN2, IRGC, SLC5A10, CNTNAP5, ZYX, ST8SIA6, TRIM52,
EFNB3, MMP20, STRADB, EMC2, ZNF559-ZNF177, ACVR2B, MIR4524B, OR2A2, ABCF2, MARCKS, PJVK, CENPO, MIR4270, ZNF764, KPNA2, PPP1CC, AQP4, DEFB126, EOLA1, OTUB2, PRR22, ZNF35, ELAVL2, OBSL1, FAM124B,
CSRP1, CPLANE1, MIR8054, GATAD1, TFAP2D, ZNF776, RGS7, MIR573, FSHB, N4BP2L1, MRPS26, MIR5581, MICAL1, PIK3R4, RAB14, H4C5, AFDN, MFAP3L, TMEM115, MIR4641, MYH9, CSGALNACT1, NOX1, DKKL1, SALL1,
MAFA, NAB1, FCN3, PFDN6, ARL5B, LRG1, LOC100287534, OR8G2P, MINDY2, KLHDC1, NEUROG1, OR1L4, ALOX5, SLC22A15, WDR19, WDR12, TOP3A, MIR6165, CWC25, GAS7, OR1J1, CRY2, NCEH1, MYO16, VNN2,
LCP1, GPRC5A, MRPL50, MTF2, SEMA4A, DDX39B, SIAH1, HYDIN, CBY1, CALML3, RNF103-CHMP3, CDC25C, GNLY, MIR8072, ZNF775, FPGS, CD177, SLC16A14, SHKBP1, ANKIB1, MIR4506, TSGA10, TMEM65, NEK4, PLEKHG5,
FOLR3, CYP2C8, TRIM64, MIR769, TMEM223, COTL1, KIF14, COQ6, RNF122, CIITA, CRACDL, BBS12, PDGFC, TMEM45A, RTN3, NUBP2, NCS1, YWHAG, MIR3646, LRRC4C, CYTH1, MIR7843, SERTM1, OR5M1, OTP,
ETFB, CC2D1B, FAM3A, CDK10, ZNF140, BMP3, ENTPD4, GRPEL1, PIGS, ZDHHC22, SHISA8, TBCEL, PSMA7, TOLLIP, LRRC4, HEATR5B, ZSWIM8, RALB, ZNF280A, KLHL31, SAFB, TNFRSF17, ATM, IGSF21, FGA,
TBX4, HCRT, DCAF12, SYTL3, UBFD1, LDAF1, MATK, RANBP9, ALOXE3, NAP1L2, WDR83, NEUROD4, LMTK3, ATAT1, CCT6A, ORC6, GP5, MAPK1, SAMHD1, TNNI3, PRIM2, KLHL15, NCSTN, POTEF, CAMLG,
RGS18, MAMDC4, DMP1, C7orf33, SPECC1, ARX, LHX5, TPD52, RAET1G, MEOX1, C1QA, MIR3935, RGR, TAS2R42, TEKT3, COG1, ANKRD20A2P, DENND3, NAT2, COL4A1, NYAP1, PRAMEF12, VTA1, RECQL4, ZNF264,
MIR4733, SPANXD, C1orf115, EVI5L, GAK, NALF1, PRL, SRF, RPE65, UBAP1L, MIR6783, IRAK1BP1, KRTAP4-9, GSTZ1, LGI2, KRTAP4-6, GNAI1, OR2W3, MIR3650, KAT6A, PRICKLE4, IRX3, AGXT2, MIR3622B, FAM184A,
CCDC91, FOLR2, MIR548AH, GJB5, IMP3, CCNB1IP1, PHLDA2, CLCA4, RAD9B, TCIRG1, GPR150, FOXL2, ELAVL4, MIR671, PLA2G2D, SIGLEC7, CERT1, GPRIN1, HYAL2, UTP11, SPANXN4, TMEM14A, CIAPIN1, MIR548AE2, CLDN23,
HCFC1R1, STT3B, ATP11AUN, FUT7, CDK12, LIX1L, NFATC2, ZFAND2A, DDX56, MIR502, SPMIP3, TBC1D29P, ADAM23, KLF9, OR13D1, CXCL12, LINC02906, COL24A1, DISP2, INCENP, OR51G2, GIMAP6, MT1H, PXDN, MIR6503,
FGD1, HNRNPAB, ABHD14A, KCTD18, LEMD3, SIRT5, TAMM41, GP1BB, AREL1, RRH, RNF144B, GPR143, KCNA1, PAX5, GNB5, CMTM2, PSMG2, DNAJC25, SACK1A, HEATR6, CNOT9, MIR4251, LINC02881, ANKS4B, CUTA,
MIEF2, MIR3943, MIR302D, KCNQ4, NCAPH2, ANKZF1, RPL7L1, DNMT3B, PLEKHM3, FAM9A, NFU1, ATP13A1, ZNF575, PTPN9, PIANP, PIH1D2, OPLAH, CIDEC, LAMA1, HORMAD1, FMR1NB, NEGR1, ATOH1, MRPL47, PRODH,
OR6C68, XRCC4, PAPPA, OTX2, IRF7, MPZ, GRM3, MIR26A2, FBXL5, ZPBP2, GPD1, DPPA2, MIR4668, KLRG2, SULT1C2, PPP1R11, ELAPOR2, CR2, H1-3, MIR1199, PTGS2, KCNE3, LYZL1, ENPP1, USE1,
NOSTRIN, IMPA2, TMEM132B, HSPA4L, SLC36A2, TUFM, CDC42EP2, NDUFB2, FKBP7, JUN, PROKR2, IL15RA, CSTF2T, TMEM134, PUM3, MIR4460, SLC9A6, GALNTL5, DNAJB6, CSNK1D, TRMT6, DOK5, CDT1, MIR6879, MIR1914,
NMT2, KIAA2012, PBOV1, AIRIM, HK2, USP12, MRPL12, ANKRD17, EPB41L4A, MIR6751, PPP5C, PDHA1, ZRANB1, SCN2A, UNC93B1, TRIM44, SLC25A18, RD3, POU1F1, ELAPOR1, GRAMD1C, CSTF2, GOLM1, AICDA, MIR4256,
STARD9, CNGA1, VTI1B, CORO7-PAM16, ZNF281, PIBF1, CCDC30, PPP2R5A, ZNF624, CYP2D6, ZNF175, DEFB129, MED16, PRAMEF1, SLC28A1, SNX8, ALAD, A2M, KRT35, SMTN, FGFR3, MIR4267, MSTN, UBE2N, WDR11,
LYAR, HAS2, GARNL3, TAS2R19, NAP1L1, GSDME, RPS6KB2, CIZ1, CHST9, AREG, MAGEB2, ISCU, NSUN2, TCTN3, TYK2, MFN2, SH3RF1, RABL2A, KCNQ1, PCDHA8, HTRA1, CCR1, DRC7, PHF23, MIR4437,
MIR7978, DEF8, WFIKKN1, EYA2, SPRING1, ST3GAL3, OVOL2, MMP7, AGRP, TMEM106C, CCN4, FGF20, LSM12, RANGRF, RTBDN, VXN, SGK2, FRA10AC1, CACNA2D1, MB, TMEM31, CPA4, AMER2, SLC25A31, XIRP2,
PCOLCE, FILIP1L, SCAF11, ITSN1, BOP1, PPM1K, ADD2, VKORC1L1, SPATA4, PRDX4, NKX2-3, SUMO3, PADI1, TENM1, CDKN2D, MRPL51, TIGD5, OR2G6, HSF2, OR8J1, FAM120AOS, FAM216A, YIPF6, THBD, EBF2,
DHRS9, CCDC184, BTBD6, FAT2, STEAP2, PRSS16, MMP8, CLUH, TMEM54, MUC20, EMC1, FBXO46, DUSP6, ZNF449, L3MBTL2, C5orf34, PRRG3, FAM204A, MAP4, TASP1, TMEM255A, MPRIP, MIR577, MIR1185-2, TNFRSF11A,
MAPRE1, MIR3923, ZMYM2, DCT, FERMT1, KCNJ5-AS1, CNPY4, CCSER2, PICK1, ADRB1, PLCXD1_X, SLC12A1, NR2E3, NRIP2, PF4V1, CEL, ASAP3, SCARB2, NT5DC1, TMEM82, EML6, KCND2, STAM2, CYBA, AMMECR1L,
ZNF600, CANT1, DACT3, ACCSL, POLE3, MIR3122, 9142, RFLNB, INTS7, ELP2, ITIH3, SLX1A, NHLH2, ZBTB21, MIR452, ATF3, ZNF354B, RXFP1, RRAS2, LRFN5, DRAXIN, SLC12A4, MUC21, SEC11C, ZNF804B,
GRB7, APOL5, NDUFB1, C5, WSCD1, GABRB1, KIF21A, CPED1, MGAM, POGLUT2, MED9, B3GNT2, DYNLT2, BMP2K, GTF2A1, COL5A1, HPS1, KRT38, SLC25A25, NPS, OCIAD1, THUMPD2, MIR1305, DPP7, PRDM7,
LFNG, NAPSA, GAN, CASP8AP2, LIMK2, PLD5, PARP10, S100A4, MIR9-3, ARHGAP12, MIR6510, GALNT13, COL17A1, TREML4, RDH16, GOLT1B, SRPK2, EXOC3L1, LNP1, ZNF878, PLXDC1, WARS2, PLA2G4F, FARP2, NAA38,
PAGE1, SLURP1, LRRC38, CALCA, DNAJB12, ABHD4, FABP1, HMGA2, RIBC1, ATP12A, AADAT, DDN, PSD, SMARCD2, AIM2, OXR1, TMEM184C, CCL13, E2F2, MAL, SETD1A, LY6G6F, LRTM1, CHRNB3, MTRNR2L5,
SFN, NRXN3, ST18, BATF2, MIR433, SLC2A8, KCNH1, CLIC3, TMEM184A, WDR37, LYRM4, HDAC9, ZFP64, ANKRD36, MIR4790, IBSP, RGS21, NAV2, MAGEB3, MIR144, ESM1, GATA5, PET100, HDDC3, TBCCD1,
CACYBP, RAB10, RPS24, CCNP, TNFSF15, MSS51, TAPT1, GPR21, NARS2, RECK, SLC35B3, PABPC4, KNL1, TIPE3, TEAD3, NLRP12, PDHA2, CUL1, LYPD5, MIR664A, NPTX1, TCAP, PRDM5, MIR4311, CCDC157,
SAA2, AARS2, AP2A2, APCDD1, SDHB, ZGRF1, ATIC, MICA, RPUSD4, SLC34A3, COPS2, APPL1, HELZ, HBZ, ZNF501, CTPS1, DUOXA2, HRC, LDLRAD4, CTCFL, ABCG5, CD164, PRAC1, SEC22C, FSTL5,
MLST8, GRIK5, RET, CHI3L2, SH3GL1, PRM2, SLC1A3, THAP5, BMPR1A, DENND1B, ATP5PO, MIR200A, PNRC1, ADAM32, MIR4288, FGF12, AMBN, TIMD4, NDUFV3, GABRG3, OTC, MIR4524A, RFPL2, OAS3, TCTN2,
KLHL40, MIR196B, SPINT4, HSH2D, HNF4G, SLC10A5, DYSF, XBP1, GSR, SPINK8, MRPL23, ASB7, DIRAS1, MTRF1L, KIF26B, ERAL1, ODF2, FBXO2, HVCN1, GLUD2, PCDHAC2, GRIN2C, RASIP1, ZNF358, SCGN,
MIR520E, MRPS15, GNA14, OR11L1, GALM, SACK1C, MRPL41, ARID4B, LY75, TGIF2LX, MIR934, OR5W2, SHANK1, TACR1, MIR1260A, PPP6C, RUMY2, GINS1, SHISA9, GATA4, MIR4274, RRP1B, MON1A, RBMS2, PHLDA3,
BRD8, CIMAP3, IL17C, PTCHD3, ST6GALNAC2, ALG10, ANKRD13B, HAMP, MIR3182, MIR7976, ZBED4, ZFAND1, ARL2, CEP63, SSBP2, RERG, FBXL7, CTU2, GDF11, MYH1, SOX18, ZNF821, CFTR, ADTRP, ZNF561-AS1,
POLA1, BMERB1, TUBG2, TFDP3, KRTAP5-6, UBL5, SFTPB, MUC5B, UBQLN4, PKDREJ, GAREM2, RMDN1, ZBTB9, SERPINI1, MIR7-3, TTBK1, CCDC14, RGS9, YBEY, ATOH8, PHLPP2, ZNF433, TSPOAP1, IL4R, RNF17,
BRWD1, TLE4, CHCHD6, REG3A, SPATC1L, RNF41, CD200R1L, KLHL11, MIR128-1, GTF2B, C14orf180, TRAPPC8, PRRX2, PIP4P1, GFM1, POTEI, KBTBD11, COL8A1, RABL6, MIR6881, DHX36, MYL12B, MIR379, ZNF605, MRAP,
CPPED1, ZDHHC4, RABGGTA, GAB3, MAPK3, MYPOP, IFT122, TAF6, VEGFD, MYH7B, TMIE, MIR6072, RIPPLY1, ZNF841, BBS10, GPRC5D, RBX1, C9orf72, ELOVL2, OR6S1, TEDC2, PRSS21, SCN7A, WNT7A, MIGA2,
ZNF529, TMEM64, ZSCAN4, MMP27, DYTN, CCL23, MIR122, VIRMA, MAPK8IP2, RSPH9, SIRT7, ACOT1, H3C7, RAB28, MIR4455, AKT1S1, ALDH7A1, TNFRSF19, CD160, MIR339, PMF1, TMEM61, MARCHF7, ZIC1, ANGPTL4,
EZH1, CREB3L2-AS1, DIO1, MIR4639, MIR6741, SPINK14, ITGB1BP1, DNAH5, NTAN1, TAL1, OTOS, MIR539, NME3, CDK13, MIR381, UBXN7, MIR4503, CDK8, FRRS1, RBMXL3, FAM50A, ZNF827, CCN1, ENTREP1, C5orf22,
FCHO1, MIR133A2, OR2AG1, SPANXN3, SKP1, VPS45, NFYB, PPFIA2, SLC16A10, CADPS, GABRB3, TCEAL1, LAMP1, TARP, CD244, RAB20, YIPF1, MAP3K19, KIF13A, FRY, IL22, ARHGAP32, OR13G1, SF1, CEP128,
LAMTOR2, MIR6795, WDR27, C8G, COG3, CMTM1, LRIG1, SLC7A2, CES5A, NLRP5, SSBP3, EFHC2, PPP1R37, TTLL12, IL34, MYH14, PIKFYVE, MIR4441, ZNF555, SNX18, RABGEF1, SIRPB2, MIR4743, TRPV1, HPGD,
MIR614, MTFR1, ASAH1, ATOH7, SEPSECS, CDC42SE1, KIF3A, DYNLT1, COL4A6, USP53, NDUFV2, DCST1, CHMP4B, MAGOHB, C3orf62, OR2T2, TXNDC9, LORICRIN, PILRA, RBMXL1, ARMCX4, ZBED10P, MSN, LRRC32, USP17L24,
RBAK-RBAKDN, STS, ARRB2, RAET1E, OR4D10, IMMP2L, MCM5, NAT10, CCAR2, MIR335, UBE4A, KRTAP13-4, VPS35L, SLC26A5, IFIT3, RTEL1, PIK3C2A, MIR138-2, BRPF1, CCDC152, VAX2, DIDO1, SCGB1C2, DEFB124, PHACTR3,
PDE1A, MEGF10, BTN3A2, DSC1, PLCB2, PIRT, LINC02982, CHCT1, PITPNM3, MICAL2, ITGA4, WDR26, CDK2AP2, COLEC10, FYB2, TAS2R31, NHERF1, MIR5708, PLAT, MRPL3, MNAT1, SHFL, APCS, GSPT1, ZAR1L,
TAF1D, RIOK2, KRTAP16-1, HMG20B, KIF5B, PLPP2, MDH1B, GTF2E2, USPL1, DUOXA1, VSTM2L, GPRASP3, HCST, MIR610, GTF3C4, EGFL6, OR52D1, NXPH4, SOSTDC1, C6orf89, MIR6844, RRP9, MIR5590, HOMEZ, NUDT19,
OR2T3, RHOF, SLC25A29, BBS7, PRAMEF7, RNF167, CREBZF, RBFOX1, RTP2, BAHD1, FBXO8, FASTKD4, KCNK12, LHFPL3, ANKRD46, MST1L, ATXN7L1, FNDC11, CTR9, SYAP1, GKAP1, ACBD6, SAP25, KRT25, PLEKHG3,
TASOR, SLAMF6, RPL36AL, EFCAB3, XKR6, TMEM132A, ZNF681, CTNNA1, ARR3, CDC123, SCRG1, ETV3L, ZNF157, ZNF627, MIR6499, TFAP4, ARMCX6, LILRA3, GALNT3, MYT1, CDH11, C1orf185, LIPJ, TM4SF20, ESD,
NDUFB5, KDELR3, PLA2G4D, ZNF347, FMNL3, ZNF860, ORC1, SLC22A16, PCCB, PCDH19, DLX4, ADARB2, MKI67, CYP26B1, MMP14, OR4K17, MIR4305, MIR3167, STK32A, ST6GALNAC1, TEN1, SULT6B1, TMEM244, SLC2A4RG, DRD2,
PHGDH, CEBPZ, EDEM1, TTC31, CYRIA, CCDC13, MN1, PGAP6, KLF15, PEX39, HIPK2, ZDHHC13, IFFO1, HMGN3, MIR2682, NOL11, MIR26A1, TXK, SMIM22, SLC22A3, FGFBP2, USP31, NICOL1, CDPF1, CDH7,
SIGLEC14, OR10A4, INPPL1, ZBTB11, HAPLN1, PIK3R6, OR1N2, PCMTD2, CHMP4A, SLF2, INTS8, RNF113B, CSF2RA_X, MBD1, PCDHB4, BAZ1A, LPCAT2, IL17F, CDK3, TERB2, SPRY4, SHOX2, NOL9, MAGEA2B, SYK,
KDM6B, RPP21, MIR3128, ZNF474, ZNF76, CIB1, INSIG1, USP9Y, CACNA2D3, MIR1278, PIGU, TRIM64C, XPA, MAD2L2, CKLF-CMTM1, SUOX, CCL25, FETUB, TNRC6C, ZNF250, MCHR2, MIR4637, SLC15A1, PMM2, ZIC3,
EXOG, CYP4V2, MIR1279, NT5C1B, FAM219A, DUSP7, ANG, TSPO, CAND1, CDSN, SYT14, LIN7A, OOSP2, EDDM3A, EIF2B2, ZNF557, MIR302A, MIR4310, PCDHGA11, PCBP3, EDF1, TWF1, HSPA1B, CBLN4, PREX1,
DNAAF10, SLC49A4, GINS2, ERMARD, IGFL3, CASP5, UCN, ZNF587B, STAT6, ASL, CYB5D1, FEM1A, OR4A15, RASSF2, NELFB, DOC2A, ZNRF3, GPC5, BCL3, H2BW2, SPATA3, BPIFB3, LY96, TSSC4, OR5H1,
ZBTB8A, MIR219A1, FAM3D, MIR4786, MIR4633, CADM2, SLC27A2, RNF223, MIR203B, PCSK4, TKT, HSD17B4, KRTAP4-4, HOXD12, UTP6, MAN2B2, NXNL2, FIBIN, ZNF337, SLAMF8, STEAP3, G6PC3, TESK2, APLNR, ADAMTS6,
DNAJA3, HK1, TNPO1, MIR3689C, MYO1D, RAP1A, AMPD3, MIR521-1, CHIC1, MIRLET7F2, MAP7D1, SPESP1, MIR532, LACTB2, SLC35E1, BLVRA, ZNF622, DTD1, GYPC, PEA15, TIAM2, PRKAG2, ZCCHC24, CFAP298, PSTK,
CDH1, IFT70B, ECI2, PPFIA1, CCDC62, FAM90A1, ENTPD8, MAN1A2, LINC02901, CRB3, KASH5, TMBIM4, FAM174A, TBC1D16, PRSS57, CSNK1G2, IFI44, SESN3, ESYT3, FAM168A, ZBED8, FAM221B, RHOXF2B, SSUH2, MIR4730,
WFS1, VBP1, TECTA, CREB1, MAST4, SDK1, DGKH, ATP6V1D, VPS41, KCTD16, EEF2, ZCWPW2, ATF5, MIR8087, SAMD15, DENND4B, RAB4B, SLC35F3, LINC02898, VDAC3, RHCE, SART1, GORASP1, RASGEF1C, MIR140,
CSNK1G3, NUP58, VPS50, SAT1, TGFB3, SEMA4F, GMCL1, COQ9, MIR216B, CNKSR3, BLTP3B, CAV1, KIF2C, PCARE, C16orf78, ADA2, ARHGEF17, COL12A1, CCN6, RAPGEF2, MIR548U, GANAB, PMS2, SRGAP1, SPATA31H1,
KMT2C, NEK8, ZNF735, GDF6, PLA2R1, TMPRSS11F, AMH, PAX7, MIR3138, MCIDAS, MACF1, TARBP1, SF3B5, SEC14L5, GRN, METTL21C, MIR6888, YTHDF3, FN1, RND3, ASPH, CT45A5, PAGR1, ARRB1, IFNA17,
NAALADL2, TRIM34, RNF128, FST, SLC30A7, OR6C70, SLC31A1, RAP1GDS1, C17orf58, PSMA4, MIR1264, CD69, DOCK2, SLC26A8, AADACL2, TMEFF1, PKIA, RXFP3, INO80D, RCN3, MIR5093, STRADA, MBOAT4, CD1D, RAI2,
CHRAC1, KLLN, RASL11B, AKR1C3, NNMT, ALX4, RNF170, CPO, GIMAP5, IRX2-DT, GABRG2, AKIRIN2, TMEM126A, PAGE2, ZNF787, RPP30, P2RY12, MIEF1, ERBB2, THRSP, ABCC3, MFAP3, CALML6, SLC5A3, TNFRSF13B,
GPR173, CYP4F12, HSP90B1, MMD, FOXE3, TNFSF9, MIR3186, GALNT10, LCE1E, LALBA, THEM6, ADAM11, SPATA31D3, TBC1D5, MRPL18, MAFK, CA8, MIR4438, PRMT1, MEN1, TSSK6, CARD6, EIF1AX, OIT3, DMRTA1,
SLC35G2, LCE1C, RPL8, SEC61B, TRIM32, HSD3B2, GSKIP, RTCB, RBBP8NL, DHCR24, CEACAM19, TMEM139, QRSL1, GJC1, ENHO, STAG2, CLDN3, SYT16, DEFB134, KRT10-AS1, KRTAP19-4, TRAPPC2L, SCIN, YWHAH-AS1, MAGED2,
BUD31, TMEM131L, LARP7, FOS, HEY2, OR5A2, ACSM1, ZNF493, LINGO2, KRTAP20-2, DDX28, KCNJ15, N4BP3, MIR4713, ETF1, ZCCHC4, FGF22, PPY, PHF12, STAMBP, ZNF384, METTL3, IL3, MPZL2, POLR2B,
ZBTB6, RGS7BP, ANKRD16, KRTAP10-1, NOD1, VIL1, FGFBP1, SPRYD4, CAPRIN2, AP1S3, TMBIM6, NGLY1, SCGB1D2, CCDC190, APIP, MIR4485, SPAG16, CTSO, MC3R, CTSA, SLC38A10, RAD50, MIR4470, GDI2, PPP2R1B,
LGALS16, CREBRF, SLC38A2, ZNF37A, S100P, RAD51AP2, THOC3, TSBP1, ANXA9, NDST3, DGAT2, RNF7, NR2F1, MIR520B, SMC4, ARRDC5, CXorf38, CCBE1, 100500840, ZNF17, FOXRED1, FTHL18P, SDHAF3, MYT1L, BRD4,
MIR4647, ZNF662, ZNF782, FIRRM, CHAF1A, MRAS, CARMIL3, MOBP, NKAP, MADCAM1, MIR4710, CHST12, TMEFF2, RDH12, SMKR1, GCKR, ZNF425, PRR12, KRTAP5-7, ADH7, MIR4714, CAMK1D, FNDC1, SUGCT, SYT4,
MIR4418, OR8J3, MAPK1IP1L, HDGFL1, KCNA6, SLC25A13, EPSTI1, C20orf173, H2AC25, IL10RB, TRPV5, KLF5, MIR5695, NPHP1, FFAR4, C1QTNF3, HOXB3, MTRES1, H2BC5, RASSF3, MIR7845, DDX31, CFAP276, TBX6, MCF2,
ENAH, ZNF473, MIR125A, VAPA, PRR14L, FES, SLC25A48, MAP3K11, TEX19, AP2B1, PRR11, LAMB2, QNG1, CD6, MIR488, COMMD5, MIR6801, PRKAR2A, SLC41A2, VPS11, TST, CD300LG, PPP2R5E, BHMT, CMKLR2,
OR1S1, SLC35A5, ENO1, MIR5195, SRPK3, HGD, RETREG3, NRSN1, MIR4283-2, CALCR, FAM171A1, GNA15, RIPOR3, CWH43, BEND5, SLC19A2, MRPL46, OR2L2, DAB2, ZNF564, TNR, TRAK1, JMJD6, CFAP206, MIR4422,
FAM228B, SHPK, MIR33B, RNFT1, MYO7A, TAF5, PYCARD, PCDH1, SIRPB1, SPINK5, PSRC1, MAP1LC3A, GUCY1A2, LRRC75A, KLHL24, KIF20B, MIR8070, TMEM242, KIAA0319, SPMIP9, LAMB1, GPR27, CXCL14, SLC6A8, IL17RD,
TMEM140, MICU2, MINK1, PRRC1, FDFT1, CLEC3B, CLLU1-AS1, RBM43, PINLYP, NLRP8, PRKCI, POMP, UBXN2A, MIR154, SYT7, MIR604, LGALS1, SRP54, MIR218-1, MIR2113, SLFN5, COPS9, FLJ25363, USP17L7, ABRACL,
ATAD2B, POLG2, HCAR2, LRRC75B, F13B, GAS2L3, ENOX2, PAX8, SLC38A7, CLEC14A, AQP7, MIR4525, MAB21L3, C17orf100, PBX2, CYP2J2, PDGFD, PDIA6, UBE2O, TSPAN15, PLXNA2, MIR4739, CROCC, SH3BGRL3, GNGT1,
AGMAT, MRTO4, MIR6822, CMTR1, MIR6864, MME, ZNF254, GAL3ST1, MIR629, SERINC1, ZC4H2, OXCT1, CCR6, RFXAP, GPR31, ANKK1, SSX4B, SAP18, SLC22A12, EPB41L4B, MRPL2, FAM217B, TNP2, OR4D1, LRP2BP,
MIR3681, MOB3A, MFHAS1, CYTH3, KIF15, FBXO15, GALNT5, ASB10, CRELD2, TTI2, ADCK2, PPP2R2C, PGPEP1, RAB40A, MIR548AL, MIR887, CCT2, PKD2L2, KRTAP17-1, CASK, SLC25A43, SHROOM1, AFF2, CCDC9, IRS1,
TSSK4, TFAM, FASTKD2, MIR6727, FBLIM1, PRKCSH, MIR4775, LINC02915, C8orf44, ZNF311, MIR8052, STAMBPL1, CLDN18, MIR6737, EMC4, HSBP1, UBE2K, SSX2IP, UBE4B, SEC62, RNF220, CCDC134, ATP11A, MIR3927, ZFHX3,
STK3, LIF, FNDC4, TAF1L, EMSY, ELANE, TAS2R10, PPIA, ZNF749, PDYN, MIR3130-1, RGN, RAB6D, IGSF1, ASAH2B, CCDC102B, SLC17A6, ZNF850, BORCS7, NLK, KRTAP19-6, SPHK1, PCLAF, ALDH1A3, CCDC110,
ARL5A, ITSN2, ITM2B, MIR4425, KCNG2, RTF2, PLA2G2E, CREBL2, TAGLN3, IDE, PCDHB15, NPR2, MIA3, TMEM151B, SELENOF, PNLIPRP3, SLC35F1, ATP9A, AP3M2, USP37, MTFP1, FAM220A, PHF19, YIPF4, C5orf24,
NDUFB6, ADISSP, SLITRK1, GSC, CTNNA2, DYNC1I2, ZNF469, BRDT, CTSD, ACO2, SCGB3A1, ITIH6, GSDMC, MIR16-1, TM4SF5, ZNF763, SENP2, GNAI2, GSTA4, MRM2, SLIT1, RBFOX3, IL17REL, ANKHD1, NFIX,
CABLES2, PHF20, APOH, H2AC1, TRIM65, OR52B4, MZF1, LOXL4, PIK3CG, LRRC47, IMPG1, TUBGCP2, USP2, MIR6128, COL4A3, RAPH1, SCARF1, MIR4440, LOC100130357, APAF1, FSTL3, JSRP1, CD2BP2, DCAF7, DCLK3,
MIR4307, REXO5, ERI1, AADAC, KIF20A, C5orf47, PANK4, NMUR1, GAS6, ALG3, ITPKA, RPL13A, SUSD4, PPP3CB, CFAP57, SRSF10, ATXN1, BHLHA15, OR10H4, EMC10, POFUT2, BAZ1B, SNTN, EGLN3, GJC3,
CREG1, FUT1, LYST, MIR5193, TRIM36, PITHD1, ASCL4, GPR137C, ATOX1, CEP76, DEF6, CEP85, DHRS13, C10orf95, IFNA16, MIR3161, FHIP1A, MIR8060, NUDT10, PNISR, GNG12, PPM1N, RGS14, LRRIQ3, EPB41L3,
HOXA11, TGFBR3, MAGOH, OR5AN1, ALKBH3, PNPLA5, MATN1, CT55, FAM174B, CD300A, PLAGL2, MIR4308, NR3C2, CCNH, C3, DSCAML1, NCKAP1L, ERO1B, SLC25A4, MUC7, OVCA2, RNF169, P2RY4, C5orf58, CEP126,
ZNF324B, PATL2, BPNT1, DNAJA4, ZNF780B, HMGCLL1, SMIM17, EIF2S1, SERBP1, MBD3, PI4K2A, ACTC1, SBK1, LRRCC1, CRYBA2, TAGAP, COQ8A, NIPSNAP1, MIR4508, NUS1, CNRIP1, ENTPD3, C16orf54, FIGNL1, CALU,
METTL15, OR14C36, LRRC37A2, CCDC22, TAF1C, CPNE6, TMEM196, ALKBH8, SLC20A1, MYL2, CMTM7, SLC26A6, PPP1R3B, CR1L, PCBP2, NOD2, PTGER3, TAF5L, KIFC1, PRCP, C1orf159, TFAP2C, TUT4, EIF2A, GSTT2B,
ADGRG7, MIR4324, LINC01619, MIR3174, CFAP221, RBMS3, MIR365A, NUP210, ZNF266, FAM24B, DHX58, EARS2, TPGS1, OR5B17, FAM47E, UQCRC2, KCNK13, EIF2AK2, TBC1D22A, ZC3H18, S100A7, CD84, PLGRKT, NFYA, DDX27,
IQCE, AMMECR1, VGLL2, CDR2, GRAMD2B, MATN3, SDCCAG8, RMDN2, PWWP2B, TMPPE, MIR4789, IL9R_X, ZNF284, ZNF460, COMMD6, SPZ1, ORAI2, EFEMP2, SDHD, ISLR, CILP, CTSF, REC114, MTRNR2L6, ZNF675,
C1orf94, PDE6D, CDK5RAP2, CA3, REPS2, PPP3CA, GALT, CD101, KIF3B, RAB43, ADCY8, GNRH1, TRPT1, POFUT4, EN1, RENBP, VEGFB, GBP1, NPPC, ZC3H14, IL26, DNTTIP1, HCAR1, ARID1A, TRIM14,
FNDC8, ENTREP3, FKBP10, IFTAP, SCUBE3, OR2T10, CLPTM1, SELENOI, ZNF551, SPPL2C, CA13, MIR4699, HSPA1L, CDKAL1, FAM47B, ACD, GPR155, MIR6767, SNURF, ERCC4, PIGL, ZNF695, TIRAP, SLC7A8, TOP1,
CDC26, STOX2, ZNF701, FOXO3, LINC01587, TRMU, WFIKKN2, FOLR1, KIF19, A4GALT, DUSP21, CAT, ZNF626, TKTL1, SLC25A6_X, CCDC88B, OR2AG2, ZNF558, UPK3A, PSMD10, TMEM132D, ATF6B, PCDHB13, SGK3, FAR1,
TESC, NUF2, MIRLET7D, PRR23C, ELF3, RAB24, TEX50, LMF1, ALAS2, THAP11, NUAK2, MYO5C, SERPINB6, MIR3974, ARHGAP5, TLCD3B, KRT33B, DMXL1, MIR6763, ARHGEF3, ELOF1, DNAH12, PLEKHM2, JAML, RARRES2,
MIR6769B, TAAR9, MMEL1, CCDC154, KSR2, TRPM2, KCNQ5, CAMK2N2, ZNF609, MYO1G, WIPF1, PAQR5, VWDE, KSR1, MIR4781, M6PR, KRT81, RAD51AP1, CPAMD8, SHMT1, P2RX4, PFAS, USP54, AP1G2, NUP88,
GPR171, CCL17, RAB11FIP1, KLHL33, SERPING1, CMTM8, CD3D, STEAP1, DYNLL1, NPY2R, MIR190A, LINC02860, CCL26, TNKS, POSTN, NUDT1, OR51F2, ERMN, RNF126, RSBN1, UTP15, GPR176, COX7B, RBAK, TMOD4,
DDX5, HMGB2, PRKAB2, FBLN1, KRABD5, DPY19L2, H4C6, UBE2H, POU2AF3, LMNTD1, POLN, MIR3652, ALDOA, MIR3610, GTF2H4, VMA22, SLN, NUDCD1, XDH, FLYWCH1, ZNF513, TAS2R16, ACP6, PIH1D1, GPR107
